Organism: Rattus norvegicus
Source: Enrichr library DrugMatrix
Set type: genes differentially expressed in rat or human cells and tissues after a compound
Resource: https://ntp.niehs.nih.gov/drugmatrix/

Up-regulated or higher (267):
Spp2, Cops4, RGD1565157, Akr1a1, Sdf4, Pck1, Rack1, Ip6k1, Pmvk, Gjb1, Pgam1, Abhd14b, Rnd2, Arap1, Pyroxd2, Pc, Apoe, Slc22a18, Cd74, Slco2b1, Akr7a3, Ndufb10, C1qbp, Tcea3, Abcc6,
Haao, Tsku, Jun, Hspa8, Psmc1, Aldh3a2, Gnmt, Ppp1r3c, Znrf1, Bckdhb, Nme2, Slc48a1, Tmem205, Pgap2, Gstm1, Gsta3, Apoa5, Cope, Swi5, Egfr, Gstt1, Prodh2, Mfn2, Dusp3, Mgst1, Pbld1,
Bsg, Ldha, Agt, Fbxw5, Alad, Aspg, Cebpa, Srrm2, Eef2, Serpina10, Cyp2a2, Upb1, Ldhd, Dpys, Serpina11, Slc25a10, Mlycd, Gda, S100a16, Copz1, Cfl1, Ca5a, Slc22a1, Ethe1, Cxhxorf38,
Plbd2, Slc25a25, Xylb, Dhrs1, Dennd2b, Dcxr, Cldn3, Tpt1, Apoa2, Eif5, Cdipt, Scarb1, Atp6ap2, Pgrmc1, Tmed9, Cox19, Notch2, Itih3, Net1, Sec31a, Tprg1l, Cisd3, Cyp7a1, Mrps12, C4bpb,
Pdia3, Wbp1l, Stbd1, Npc2, Myh9, Csad, Arhgef19, Cyb5a, Tmem97, Ap2m1, Helz2, Fmo5, C9, Hmg20b, C13h1orf115, Stmp1, Tcp1, P4hb, Cyp2c6, Nit1, Fahd2a, Isyna1, Ncoa1, Cyp3a23-3a1, Aox1,
Pgap6, Furin, HSD3B, Cox5a, Dlc1, Ddc, Pabir1, Prelid1, Stt3b, RGD1564906, Fdft1, Msmo1, Adh1c, Btbd2, Retsat, Ftcd, Atp9b, Ppdpf, Abcb6, Atp5mc2, Gpat4, Khk, Secisbp2l, Psme1, Selenbp1,
Serpina3c, Hspa5, Abcb11, Shmt2, Rps6, Cdip1, Sgta, Irak1, Med25, Glod5, Wbp2, Clu, Slc22a7, Tln1, Gstt3, Sparc, Zfp36l1, Ephx2, Mbd3, Bmp1, Stard10, P2ry2, Nherf1, Pttg1ip, Ndufa3,
Nqo1, Papss2, Dpp4, Nomo1, Gars1, Mpnd, Macrod1, Cops9, Pon1, Mtarc2, Lman1, Gucy1b2, Rpl12, Tmem214, Acads, Tmem176a, Pemt, Phlda3, Gsap, Dnpep, Slc25a3, Plcg1, Nsdhl, Stac3, Map2k5,
Ppif, Popdc2, Nipsnap1, Masp2, Gck, Pitpnb, Dhrs3, Cyp2e1, Os9, Rbm8a, Rrbp1, Gsta2, Acy1, Cbs, Pgk1, Reep6, Abcc2, Diaph1, Mrpl17, Gamt, Pecr, Coa5, Psmg1, Ephx1, Ei24,
F10, Btg2, Ces1e, Hrg, RGD1561181, Nlgn2, Serpina3n, Atf3, Serping1, Atp2b1, Cd14, Ssna1, Tst, Slc25a20, Rps19, Depp1, Cuta, Vtn, Rex1bd, Mpst, Psmd4, Rnf19a, Mst1, Creg1, Pigr,
Ncln, Mif, Glyatl2, Ndufs7, Eif4ebp1, Gmppa, Mvk, Urah, C1qb, Nr1h4, Plg, Kdelr1, Fcgrt, Cideb, Orm1, Pts

Down-regulated or lower (333):
H1f0 Ndufb11 Mgat3 Nipsnap3a Lrpap1 Cstb Slc37a4 Slc2a2 Smpdl3a Mrpl32 Kansl1l Itih4 Anapc11 Ca3 S100a4 Bzw1 Mal2 Rnaset2 Ssr3 Cfi Timm23 C1qc Zfand6 Lamtor2 Papola
Fbxo9 Vdac3 Sephs2 G3bp2 Dpyd Serpina3m Rps20 Cd302 Rida Asic3 C4bpa Vdac2 Pdcd6ip Plekhb1 Atraid Atp5mf Mrpl53 Insig2 Rraga Rbp1 Timm10 Pccb Pcbp1 S100a9 Cltc
Vps51 Nptxr Akr1d1 Alb Tbca Cyp2c22 Cycs Alas2 Anxa1 Uqcrh Ldhal1 Ugp2 Tsc22d1 Mbl1 Srd5a1 Cisd1 Ndufv2 Rcl1 Hmga2 Hacd2 Rab5if Psmb3 Cdo1 Slc38a3 Serp1
Dhtkd1 Cox7b Itm2c Ubl3 Sdhd LOC120101643 Pdia4 Suclg1 Mgmt Uqcrc2 Tmem256 Pfdn5 Fabp7 Gch1 Dmgdh Hsd17b2 Capn15 Phb2 Cmpk1 Cyp51 Dapk1 Akap4 Rsl1d1 Ppa1 C1qa
Tmed2 Selenoh Smad5 Mrps5 Sdcbp Ebpl Hnrnpk Sar1b Erlin1 Dnaja2 Serpind1 Ndufb5 Slc19a2 Hspe1 Uba2 Hadh Hadhb Nit2 Atp6v0b Tmcc2 Chpt1 Decr1 Eef1b2 Rpl35a Ctsc
Fcna Atp5mc3 Ghdc Rpl32 Lamp2 Pxmp2 Rpl39 Apoa1 Igfbp3 Hacl1 Cdc42 Hibadh LOC685548 Tm9sf2 Sult2a1 Wfdc2 Arf4 Fabp1 Cdc50a Prph Sqor Hao2 Ccl6 Fbp1 Otc
Tgoln2 Pef1 Adhfe1 Csde1 Fads1 Slpi Rnls Txn1 Gnpnat1 Id2 Atp5f1a Selenof Nr0b2 Lactb2 Cth Avpr1a Cela1 Selenop Rbbp7 Glul Plac8 Acat1 Tmed7 Prkd3 Txnip
Slc40a1 Dio1 Gemin6 Uso1 Rpl23 Rnf139 Echs1 Katnbl1 Comt Prg2 Cbr4 Nfe2l2 Magt1 Rfc1 Sert1 Mapk6 Qprt Prdx4 Vps29 Lyz2 Crot Psma5 Ibsp Smim14 Tspan12
Mvd Ehhadh G6pc1 A2m Pklr Sec22b Pacc1 Grpel1 Vkorc1 Kcna2 Slc16a1 Cox7a2l Mrpl41 Perp Washc3 Enpp2 Rpl6 Plpp3 Slc10a1 Lyplal1 Adora3 Hsd17b10 Cdh1 Crem C1h19orf12
Ypel3 Mdh2 Auh Baat Fads2 Atp5f1c Rps17 Acss2 Mta2 Pah Dstn Tmem126a Acly Ciao2a Tln2 Mrpl16 Tubb4b Fth1 Etfb Psma1 Psmb4 Mrps7 Mcee Fetub Ube2b
Cyp3a18 Cmbl Rps3a Srsf5 Atp5mc1 Rps10 Vmp1 Rpl29 Amacr Serpini2 Pdia5 Ltap1 Eif2s1 Osgin1 Sult1e1 Aadac Psma2 Acox1 Acaa2 As3mt Mtarc1 Sub1 Scp2 Fem1b Mpc1
Mgat4b Hprt1 Lypla1 Psma4 Aldh6a1 Bkgd Rarres2 Papolb Icam1 Cenatac C3 Canx Cyp1a2 Txndc12 Nupr1 Cpt1a Etnk1 Tnfrsf9 Abi1 Gdi2 Hmgb1 Npm1 Sc5d Hsd3b7 Map4k3
Ran Dusp2 Cyp2c11 Akr1c14 Kdelr2 Rnase4 Eif2s2 SULT1C1 Apoc1 Mat2b Slco1a1 Acadm Ube2g1 Rnf128 Apcs Minpp1 Nudt4 Acsl1 Gk Rbis Churc1 Fgb Lipc Ndufa5 Gbe1
Bet1 Ang Gc Aadat Rps11 Cpb2 Smpd1 Mtch2

Gene set: 4-Nonylphenol-200 mg/kg in Corn Oil-Rat-Liver-5d
